Organism: Homo sapiens
Source: Enrichr library LINCS L1000 Chem Pert
Set type: genes differentially expressed after treatment with a drug or compound
Resource: https://clue.io/

Up-regulated or higher (126):
- OPHN1 (oligophrenin 1)
- CXCL8 (C-X-C motif chemokine ligand 8)
- ASS1 (argininosuccinate synthase 1)
- BHLHE41 (basic helix-loop-helix family member e41)
- S100A8 (S100 calcium binding protein A8)
- CBLB (Cbl proto-oncogene B)
- BASP1 (brain abundant membrane attached signal protein 1)
- RHOBTB3 (Rho related BTB domain containing 3)
- CD55 (CD55 molecule (Cromer blood group))
- NR1D2 (nuclear receptor subfamily 1 group D member 2)
- SYNE3 (spectrin repeat containing nuclear envelope family member 3)
- PSAT1 (phosphoserine aminotransferase 1)
- COL21A1 (collagen type XXI alpha 1 chain)
- C14orf132 (chromosome 14 open reading frame 132)
- SLC67A1 (solute carrier family 67 member 1)
- SVIL (supervillin)
- CYBA (cytochrome b-245 alpha chain)
- HBB (hemoglobin subunit beta)
- MEIS1 (Meis homeobox 1)
- CFD (complement factor D)
- NKX2-2 (NK2 homeobox 2)
- HMOX1 (heme oxygenase 1)
- SQSTM1 (sequestosome 1)
- MORC4 (MORC family CW-type zinc finger 4)
- NUPR1 (nuclear protein 1, transcriptional regulator)
- WIPI1 (WD repeat domain, phosphoinositide interacting 1)
- COL11A1 (collagen type XI alpha 1 chain)
- TMEM158 (transmembrane protein 158)
- MAP1B (microtubule associated protein 1B)
- SSPN (sarcospan)
- AMDHD2 (amidohydrolase domain containing 2)
- TAPBPL (TAP binding protein like)
- S100A9 (S100 calcium binding protein A9)
- TMEM35A (transmembrane protein 35A)
- CFB (complement factor B)
- IGSF1 (immunoglobulin superfamily member 1)
- ST18 (ST18 C2H2C-type zinc finger transcription factor)
- SLC25A16 (solute carrier family 25 member 16)
- STC1 (stanniocalcin 1)
- MAX (MYC associated transcriptional regulator X)
- MAP7 (microtubule associated protein 7)
- TXNRD1 (thioredoxin reductase 1)
- KLF5 (KLF transcription factor 5)
- SLC27A6 (solute carrier family 27 member 6)
- SPP1 (secreted phosphoprotein 1)
- SEL1L3 (SEL1L family member 3)
- TENT5A (terminal nucleotidyltransferase 5A)
- INAVA (innate immunity activator)
- SLC16A6 (solute carrier family 16 member 6)
- RECK (reversion inducing cysteine rich protein with kazal motifs)
- SCD5 (stearoyl-CoA desaturase 5)
- STEAP1 (STEAP family member 1)
- MUC4 (mucin 4, cell surface associated)
- NEU1 (neuraminidase 1)
- ISLR (immunoglobulin superfamily containing leucine rich repeat)
- CDK19 (cyclin dependent kinase 19)
- VCAN (versican)
- CRISP3 (cysteine rich secretory protein 3)
- HMGCS1 (3-hydroxy-3-methylglutaryl-CoA synthase 1)
- CASP10 (caspase 10)
- DUSP4 (dual specificity phosphatase 4)
- GSTA4 (glutathione S-transferase alpha 4)
- IRS2 (insulin receptor substrate 2)
- PYCR1 (pyrroline-5-carboxylate reductase 1)
- RNASET2 (ribonuclease T2)
- PEG3 (paternally expressed 3)
- XIST (X inactive specific transcript)
- MVP (major vault protein)
- EDNRA (endothelin receptor type A)
- OLFM4 (olfactomedin 4)
- PHIP (PHIP subunit of CUL4-Ring ligase complex)
- NEAT1 (nuclear paraspeckle assembly transcript 1)
- EGFL6 (EGF like domain multiple 6)
- TSPAN8 (tetraspanin 8)
- CEACAM6 (CEA cell adhesion molecule 6)
- ISG20 (interferon stimulated exonuclease gene 20)
- IDH1 (isocitrate dehydrogenase (NADP(+)) 1)
- GUSBP3 (GUSB pseudogene 3)
- GPRASP1 (G protein-coupled receptor associated sorting protein 1)
- GPX2 (glutathione peroxidase 2)
- LGR5 (leucine rich repeat containing G protein-coupled receptor 5)
- SLC7A11 (solute carrier family 7 member 11)
- ITM2A (integral membrane protein 2A)
- AKR1C1 (aldo-keto reductase family 1 member C1)
- LOC100272216
- NOVA1 (NOVA alternative splicing regulator 1)
- CTSL (cathepsin L)
- NID2 (nidogen 2)
- DDIT3 (DNA damage inducible transcript 3)
- FBLN2 (fibulin 2)
- MAPT (microtubule associated protein tau)
- IL6 (interleukin 6)
- MXRA5 (matrix remodeling associated 5)
- ADCY2 (adenylate cyclase 2)
- LY96 (lymphocyte antigen 96)
- WARS1 (tryptophanyl-tRNA synthetase 1)
- KYNU (kynureninase)
- MMP11 (matrix metallopeptidase 11)
- BEX4 (brain expressed X-linked 4)
- ELANE (elastase, neutrophil expressed)
- ETS2 (ETS proto-oncogene 2, transcription factor)
- CHAC1 (ChaC glutathione specific gamma-glutamylcyclotransferase 1)
- S100P (S100 calcium binding protein P)
- CEBPB (CCAAT enhancer binding protein beta)
- GLUL (glutamate-ammonia ligase)
- SHTN1 (shootin 1)
- COL1A1 (collagen type I alpha 1 chain)
- DOK5 (docking protein 5)
- ASNS (asparagine synthetase (glutamine-hydrolyzing))
- BZW2 (basic leucine zipper and W2 domains 2)
- VAT1 (vesicle amine transport 1)
- PTPRD (protein tyrosine phosphatase receptor type D)
- MOCOS (molybdenum cofactor sulfurase)
- CTSK (cathepsin K)
- ZIC1 (Zic family zinc finger 1)
- NRCAM (neuronal cell adhesion molecule)
- ID4 (inhibitor of DNA binding 4)
- RABGAP1L (RAB GTPase activating protein 1 like)
- TFF1 (trefoil factor 1)
- RUNX1T1 (RUNX1 partner transcriptional co-repressor 1)
- SULF1 (sulfatase 1)
- PDCD6 (programmed cell death 6)
- ORAI3 (ORAI calcium release-activated calcium modulator 3)
- GYG2 (glycogenin 2)
- ZDHHC11 (zDHHC palmitoyltransferase 11)
- LCN2 (lipocalin 2)

Down-regulated or lower (66):
ALDH1A3, APP, BCAM, BIRC5, BLNK, CCNA2, CDC20, CDC25A, CEMIP2, CLPX, CNN3, CSRP2, CTNNAL1, CXCL14, CYTL1, DDX3Y, DLGAP5, EFEMP1, EIF4G1, ENPP2, FSCN1, FSTL1, HMGB1, HPRT1, HSPD1,
IFITM3, IGHM, KIF20A, KLK5, LUC7L3, MOK, MYCBP, NEDD9, NETO2, NFIB, PAICS, PARP2, PDE2A, POLE2, PRMT1, RCC1, RFC3, RPA3, RPS4Y1, RPS6KA1, SACS, SCML1, SLC3A1, SNRPB, SORBS3,
SORL1, SPARC, SSRP1, STMN1, TACC1, TGFBR2, TIMM13, TIMP3, TM4SF1, TOP2A, TPM4, TYMS, UBE2C, UBE2S, UGCG, VDAC1

Gene list: LJP007 A375 24H-AST1306-10
